GSE166536 0 V 2 DOCETAXEL MOUSE
Mus musculus, Enrichr library RummaGEO DrugPerturbations 2025

Study: GSE166536
Set type: genes differentially expressed after treatment with a drug or compound
Resource: https://rummageo.com/

Up-regulated or higher (220):
Herc3, Psd3, Afdn, Slc9a9, Coq3, Irs1, Tmem176a, Ap1m2, Sbk3, Satb1, Rtn4rl1, Pdxk, Lcn2, Cped1, Slc26a9, Sema3c, Fos, Ablim1, Gpr153, Slc44a3, Cep126, Rps6ka2, Parm1, Ipo13, Mrtfa,
Tmtc2, Exoc6, Acp3, Spns2, Dock11, Htra3, Tlcd4, Scnn1a, Luzp1, Plekhs1, Plekha6, Slco2a1, Asb2, Pmp22, Vdr, S100a14, Dlc1, Abcg2, Esrp1, Prkcg, Sbk2, Espn, Smagp, Plag1, Notch3,
Pde4d, Tlx3, Sdc1, Bace1, Enpp1, Chn1, Chn2, Ca2, Il1a, Zfp579, Porcn, Arrdc4, Foxq1, Abcc1, Spry1, Entpd3, Rasgef1b, Zbtb18, Trnp1, Sltm, Thbs3, Sft2d2, Rab32, Prex1, Itprid1,
Serpine2, Ptpn13, Ngfr, Taf1b, Rapgef5, Shisa7, Cldnd1, Bcl2, Cwh43, Ltf, Myo1d, Vwa2, Lamtor2, Arhgef28, Scn5a, Acox2, Enah, Ephx1, Plekha1, Kif26b, Chi3l1, Fam107b, Arfgef3, Heca, Pcsk6,
Cracdl, Tspan1, St3gal6, Nrp1, Sned1, Pigr, Il17rd, Rhpn2, Mboat2, Opn3, Mab21l4, Nos1ap, Dtx4, Itpr1, Thsd4, Ralgps2, Hoxa13, Lrrc69, Rnf128, Cs, Chchd7, Bst1, Susd4, Klhdc7a, Cradd,
Desi1, Bhlhe41, Sorl1, Arhgef9, Tgfbr2, Plce1, Ank3, Bcl2l11, Rbm47, Pik3ap1, Kdf1, Aldh3a1, Hs6st1, Klf7, Nudt14, Abhd17c, Snx22, Itgb2, Abcb5, Ets2, Myt1l, Decr1, Ctps1, Mgst1, Gpr160,
Radx, Lcp1, Dysf, Nhs, Sgsm1, Bcl2l15, Slc4a4, Tnik, Slc16a2, Strn3, Ehf, Mgat4a, Nudt17, Mal2, Nek6, Prickle1, Akap7, Ubqln2, Syt7, Gas2l3, Man1c1, Vsir, Tcf7, Pwwp3b, Usp6nl,
Pdzrn3, Ston2, Rfx2, Amot, Sox21, Phldb2, Edn1, Fam107a, Fgfr1, Efna3, Atg9b, Sbf2, Eif4ebp2, Alg3, Ahnak, Card11, Slc39a4, Marcks, Pipox, Socs2, Stxbp6, Cdh23, Cxadr, Crispld2, Samd12,
Zswim5, Insr, Cysltr1, IFI27L2, Iqgap2, Bend4, Dsg4, Mims2, Pik3r1, Ubr5, Rras2, Gas7, F13a1, Syt16, Tc2n, Rassf10, Dsg2, Sfrp1, Fam169a, Tmem185b

Down-regulated or lower (205):
Abcg1, Ackr3, Acsl6, Adam15, Adam19, Adamts14, Adcy7, Adgrg1, Adm, Aldh1b1, Amigo1, Ankhd1, Anxa7, Apcdd1, Aqp1, Arhgap31, Arhgef15, Arhgef40, Armcx4, Atp2c2, B2m, B4galt5, Bcam, Bmp1, Bspry,
Btbd3, C1qtnf1, Ca5b, Calr, Calr3, Cd109, Cdc42se1, Cers3, Cilp2, Cimip2b, Ckb, Cks1b, Cldn7, Cmtm3, Cnih1, Col24a1, Col6a1, Colgalt1, Cplx2, Cpt1c, Creb3l2, Crhbp, Crtc1, Ctsb, Ctsd,
Ctss, Cttnbp2nl, Dapk1, Dhcr24, Diaph1, Dio2, Dll4, Dnajb1, Dnajb4, Dpysl2, Dsc2, Dync2li1, Dyrk1b, Dzip1, Ecscr, Efnb1, Eif5a2, Enpp2, Epb41l4a, Eps15l1, Epsti1, Ern1, Fam131a, Fam167a, Fam53c,
Fdft1, Fstl3, Fxyd5, G6pc3, Gas1, Gfra1, Ggh, Gipc2, Glmp, Gpnmb, Gpx8, Gramd2b, Gsdmd, Hdc, Herc6, Hhat, Hhipl1, HLA-DQA1, Homer3, Hr, Hsh2d, Hspa4l, Hvcn1, Dap, Il12rb1,
Il15, Il2rg, Il6ra, Impact, Ints3, Ipo4, Iqgap3, Itgb6, Kcnn1, Kctd17, Kif21b, Kirrel1, Ksr2, Ldhb, Lgals3bp, Lix1l, Ltbp1, Lxn, Maged2, Map1lc3b, Mapre2, Mbd1, Mbtps1, Mcub, Mecom,
Msi1, Mtmr11, Niban1, Nlrc5, Notum, Npr2, Nsg2, Ntn3, Id3, P3h1, Palld, Parp11, Pbxip1, Pcdhgc3, Pcyox1l, Pdgfra, Pear1, Phactr1, Piezo2, Prelid2, Prob1, Ptk2b, Rcbtb2, Cck, Rnf125,
Rnf43, S100a11, Samd14, Samhd1, Sdc3, Sec11c, Sec24b, Sec24c, Sec24d, Selenok, Sema5a, Serpine1, Sh3tc2, Shank1, Slc25a37, Slc27a3, Slc36a4, Slc38a7, Slc39a6, Slc7a7, Slco4a1, Slpi, Sorcs2, Spata13, Ssr2,
St3gal4, Stab1, Tecr, Tlcd2, Tlr5, Tm4sf1, Tm9sf1, Tmem208, Tmem266, Tnc, Tnfrsf10b, Tnfsf10, Tnrc18, Trabd2b, Traf1, Tshz1, Ttc39c, Ubap2l, Ulbp1, Upp1, Vcam1, Vegfc, Wls, Wnt10a, Xkr5,
Zdhhc1, Zeb2, Zfp532, Zfp608, Zswim8
